Gene set: LJP007 A375 24H-GSK-1059615-0.37
Species: Homo sapiens
Database: Enrichr library LINCS L1000 Chem Pert
Set type: genes differentially expressed after treatment with a drug or compound
Resource: https://clue.io/

Up-regulated or higher (88):
- ABAT (4-aminobutyrate aminotransferase)
- ACTA2 (actin alpha 2, smooth muscle)
- ADD3 (adducin 3)
- ADO (2-aminoethanethiol dioxygenase)
- ALDH6A1 (aldehyde dehydrogenase 6 family member A1)
- ALDOA (aldolase, fructose-bisphosphate A)
- BEX3 (brain expressed X-linked 3)
- CADPS2 (calcium dependent secretion activator 2)
- CD24 (CD24 molecule)
- CD55 (CD55 molecule (Cromer blood group))
- CDKN1B (cyclin dependent kinase inhibitor 1B)
- CEACAM6 (CEA cell adhesion molecule 6)
- CEMIP (cell migration inducing hyaluronidase 1)
- CKB (creatine kinase B)
- CLEC11A (C-type lectin domain containing 11A)
- COL10A1 (collagen type X alpha 1 chain)
- COL11A1 (collagen type XI alpha 1 chain)
- COL1A1 (collagen type I alpha 1 chain)
- CPA3 (carboxypeptidase A3)
- DAPK1 (death associated protein kinase 1)
- DCN (decorin)
- DDAH1 (dimethylarginine dimethylaminohydrolase 1)
- DMAC2L (distal membrane arm assembly component 2 like)
- DNAJC12 (DnaJ heat shock protein family (Hsp40) member C12)
- DPYSL3 (dihydropyrimidinase like 3)
- DSP (desmoplakin)
- EMP1 (epithelial membrane protein 1)
- ETS2 (ETS proto-oncogene 2, transcription factor)
- EXPH5 (exophilin 5)
- EYA2 (EYA transcriptional coactivator and phosphatase 2)
- FGFR3 (fibroblast growth factor receptor 3)
- FHOD3 (formin homology 2 domain containing 3)
- FXYD3 (FXYD domain containing ion transport regulator 3)
- GSTA4 (glutathione S-transferase alpha 4)
- HOXD1 (homeobox D1)
- ID4 (inhibitor of DNA binding 4)
- IDH2 (isocitrate dehydrogenase (NADP(+)) 2)
- JAG1 (jagged canonical Notch ligand 1)
- KRT19 (keratin 19)
- KRT6A (keratin 6A)
- KRT6B (keratin 6B)
- LMOD1 (leiomodin 1)
- LRRC15 (leucine rich repeat containing 15)
- LUM (lumican)
- MAGED1 (MAGE family member D1)
- MAP3K5 (mitogen-activated protein kinase kinase kinase 5)
- MAP7 (microtubule associated protein 7)
- MEIS1 (Meis homeobox 1)
- MXRA5 (matrix remodeling associated 5)
- NPIPB3 (nuclear pore complex interacting protein family member B3)
- NPR3 (natriuretic peptide receptor 3)
- NREP (neuronal regeneration related protein)
- ORAI3 (ORAI calcium release-activated calcium modulator 3)
- PDLIM1 (PDZ and LIM domain 1)
- PDP1 (pyruvate dehydrogenase phosphatase catalytic subunit 1)
- PERP (p53 apoptosis effector related to PMP22)
- PPM1H (protein phosphatase, Mg2+/Mn2+ dependent 1H)
- PXMP2 (peroxisomal membrane protein 2)
- RASGRP1 (RAS guanyl releasing protein 1)
- RFC5 (replication factor C subunit 5)
- RHOBTB3 (Rho related BTB domain containing 3)
- RPRD1A (regulation of nuclear pre-mRNA domain containing 1A)
- RPS4Y1 (ribosomal protein S4 Y-linked 1)
- S100A14 (S100 calcium binding protein A14)
- SCGB1A1 (secretoglobin family 1A member 1)
- SELENOP (selenoprotein P)
- SERPINB3 (serpin family B member 3)
- SERPINB4 (serpin family B member 4)
- SFN (stratifin)
- SFTPA2 (surfactant protein A2)
- SFTPB (surfactant protein B)
- SLC26A2 (solute carrier family 26 member 2)
- SLC2A10 (solute carrier family 2 member 10)
- SORD (sorbitol dehydrogenase)
- ST6GALNAC5 (ST6 N-acetylgalactosaminide alpha-2,6-sialyltransferase 5)
- STK38L (serine/threonine kinase 38 like)
- STON1 (stonin 1)
- TACSTD2 (tumor associated calcium signal transducer 2)
- TBC1D31 (TBC1 domain family member 31)
- TCEAL4 (transcription elongation factor A like 4)
- THBS2 (thrombospondin 2)
- TM7SF2 (transmembrane 7 superfamily member 2)
- TST (thiosulfate sulfurtransferase)
- VCAN (versican)
- WDTC1 (WD and tetratricopeptide repeats 1)
- XYLT1 (xylosyltransferase 1)
- ZDHHC11 (zDHHC palmitoyltransferase 11)
- ZFPM2 (zinc finger protein, FOG family member 2)

Down-regulated or lower (46):
ABCG2, ADRM1, AK4, AKR1B1, AMIGO2, ARHGEF10, C7, CAPN6, CCDC86, CD36, CDC25A, CLU, CXCL5, DUSP3, ENO2, EPHA3, GCLM, GPI, GPRC5C, HERC5, HLA-DQA1, HMOX1, HSPA8, IFRD2, KCTD12,
LOXL2, LTF, PFKFB3, PLK2, PLOD2, PODXL, PROCR, RARRES1, REXO2, RGS13, RNF114, RPA1, RPS6KA1, SERPINA1, SQSTM1, SRM, TCL1A, TCTN1, TUBG1, UGCG, VDAC1
